Organism: Homo sapiens
Source: Enrichr library LINCS L1000 Chem Pert
Set type: genes differentially expressed after treatment with a drug or compound
Resource: https://clue.io/

Up-regulated or higher (67):
- GOLGA1 (golgin A1)
- INF2 (inverted formin 2)
- APOA1 (apolipoprotein A1)
- THAP1 (THAP domain containing 1)
- PROM1 (prominin 1)
- HLTF (helicase like transcription factor)
- SORBS3 (sorbin and SH3 domain containing 3)
- ATP2B3 (ATPase plasma membrane Ca2+ transporting 3)
- CAPZA2 (capping actin protein of muscle Z-line subunit alpha 2)
- ITCH (itchy E3 ubiquitin protein ligase)
- CMPK1 (cytidine/uridine monophosphate kinase 1)
- SHTN1 (shootin 1)
- NPR2 (natriuretic peptide receptor 2)
- P2RY13 (purinergic receptor P2Y13)
- STUM (stum, mechanosensory transduction mediator homolog)
- NR0B1 (nuclear receptor subfamily 0 group B member 1)
- BTD (biotinidase)
- ANKRA2 (ankyrin repeat family A member 2)
- BBS4 (Bardet-Biedl syndrome 4)
- PTPRC (protein tyrosine phosphatase receptor type C)
- CLU (clusterin)
- DSG2 (desmoglein 2)
- KCND3 (potassium voltage-gated channel subfamily D member 3)
- CPNE3 (copine 3)
- ITGA2 (integrin subunit alpha 2)
- CCND2 (cyclin D2)
- NABP1 (nucleic acid binding protein 1)
- LMF2 (lipase maturation factor 2)
- NFIB (nuclear factor I B)
- RENBP (renin binding protein)
- ARPP19 (cAMP regulated phosphoprotein 19)
- RBMX (RNA binding motif protein X-linked)
- ATN1 (atrophin 1)
- ACAA2 (acetyl-CoA acyltransferase 2)
- DDX31 (DEAD-box helicase 31)
- ENDOU (endonuclease, poly(U) specific)
- CEP68 (centrosomal protein 68)
- CCNC (cyclin C)
- HEY1 (hes related family bHLH transcription factor with YRPW motif 1)
- ENSA (endosulfine alpha)
- ASL (argininosuccinate lyase)
- LOC100508797
- EPS15 (epidermal growth factor receptor pathway substrate 15)
- ATP2B2 (ATPase plasma membrane Ca2+ transporting 2)
- CCHCR1 (coiled-coil alpha-helical rod protein 1)
- ING1 (inhibitor of growth family member 1)
- CDC5L (cell division cycle 5 like)
- PRC1 (protein regulator of cytokinesis 1)
- PHGDH (phosphoglycerate dehydrogenase)
- ATOSB (atos homolog B)
- SYNRG (synergin gamma)
- CD84 (CD84 molecule)
- HUS1 (HUS1 checkpoint clamp component)
- HEATR1 (HEAT repeat containing 1)
- MIA2 (MIA SH3 domain ER export factor 2)
- C1QA (complement C1q A chain)
- NR0B2 (nuclear receptor subfamily 0 group B member 2)
- OPLAH (5-oxoprolinase, ATP-hydrolysing)
- DLEC1 (DLEC1 cilia and flagella associated protein)
- EPS8L1 (EPS8 signaling adaptor L1)
- ODR4 (odr-4 GPCR localization factor homolog)
- DNAI2 (dynein axonemal intermediate chain 2)
- TBC1D1 (TBC1 domain family member 1)
- P4HA2 (prolyl 4-hydroxylase subunit alpha 2)
- ASB4 (ankyrin repeat and SOCS box containing 4)
- APOE (apolipoprotein E)
- SKP1 (S-phase kinase associated protein 1)

Down-regulated or lower (56):
ALDOA, ATP6V1D, ACOT7, CREBZF, DNAI1, ELAVL1, EPAS1, CMKLR1, COG7, CENPQ, FEV, CLEC1B, GPATCH1, GAL3ST1, FBXL15, CDH6, INPP5D, CPSF7, PCM1, TBC1D31, FN1, NRIP3, DUSP1, EIF1AX, JADE2,
BEX4, ABCG1, ADAM22, ZNF821, ADO, TFDP1, TRIB1, ZNF83, G0S2, APEH, WDTC1, GAS7, NPRL2, DDX3X, EFCAB11, FAM13A, RHOV, ALDH9A1, PRR15L, NOS3, CAPZB, CYLC1, GRIN1, CHIC2, ADCY9,
ALPK3, APPBP2, H3C8, PPP1R17, SPINK2, PTPRF

Gene list: CPC008 HT29 6H-ncgc00165188-01-10.0
